RAB33A
Homo sapiens, CM4AI KOLF21J CRISPRi Gene Perturbation Atlas, Harmonizome

Up-regulated genes (212):
ABCG4, ABTB1, ACHE, ACTR6, ADCY4, ADGB, ADIRF, ADORA2A, ADRA2A, ADRB2, AMACR, ANXA6, AQP9, ARHGAP15, ARHGAP20, ARHGEF15, ARL5C, ASTL, BCKDHB, BGN, BIK, BMP4, BRF1, BTK, BTRC,
C1orf210, C3orf18, CACFD1, CACNA1C, CACNB4, CATSPERZ, CCDC159, CCDC177, CCNA1, CD68, CD8B, CELA2A, CELF6, CFAP141, CFAP65, CFI, CHRNA10, CHRNB3, CLCNKA, CLEC17A, CLIP4, CNGB1, CNR2, CORO6, CRIPTO3,
CSAD, CSF1R, CTRB1, CYB5R3, CYBB, DACH1, DAPL1, DEFB131A, DEPP1, DERL3, DGCR6, DMRTC1, DNAAF1, DNAAF8, EBI3, EDN3, FAAH, FAM216B, FBLN5, FLACC1, FMOD, FNDC1, FNDC8, GCOM1, GFI1B,
GJA4, GJC2, GMFG, GOLGA6C, GOLGA8N, GPAT2, GPR150, GPR55, GPR75, GPR83, HJV, HORMAD1, HRC, IFITM10, ITGA10, ITGAM, ITGBL1, JRK, KCNF1, KNG1, LARP1B, LCK, LILRB3, LINS1, LMOD3,
LPAR5, LRRN4, LY6L, MAPK1IP1L, MESP1, METTL4, MIP, MMP13, MPP4, MUSTN1, MYO3A, MYOCOS, NDST4, NEURL3, NFE2, NGFR, NKPD1, NPR2, NTSR2, NUTM2D, NUTM2G, ODAD1, OR2AG1, OR2AT4, OR2J3,
OR56A1, OTOF, OTP, PAGE4, PARP15, PAX5, PCDHAC1, PCDHB9, PCP4L1, PDE1B, PDS5B, PER3, PKD2L1, PLA2G6, PLEK2, PLIN1, PNMA3, PPP1R14D, PRAM1, PRDM1, PRR16, PRTN3, PSD2, PTGER3, PTP4A1,
PZP, QRICH2, RASA4, RASAL3, RASL10A, RAVER2, RCAN3, RGL4, RIMBP2, RNF4, RSPH10B, SCARA5, SCFD2, SDS, SEMA4B, SERINC4, SIRT4, SLC35D3, SLC35G6, SLC38A8, SMIM23, SMIM45, SOCS6, SPDYE6, SPX,
STEAP4, SYTL3, TACC3, TAL2, TANC2, TAOK2, TC2N, TEAD3, TEX48, TGM7, THEM5, THSD1, TICAM1, TIPE2, TM4SF4, TM9SF3, TMEFF2, TMEM121, TMEM191C, TMEM204, TMEM40, TRIM72, TUBA4B, UBE2L5, UBQLNL,
UBXN10, UGT2B15, UPK3B, USP35, VCX3B, VSTM2A, VWA3A, WNT10B, YJU2B, ZBTB43, ZFP41, ZNF507
